CPC018 MCF7 6H-capsazepine-10.0
Homo sapiens, Enrichr library LINCS L1000 Chem Pert

Set type: genes differentially expressed after treatment with a drug or compound
Resource: https://clue.io/

Up-regulated or higher (63):
RMC1 AASS ADH5 ZXDB IL16 NXT1 LOXL1 CRY2 CIB2 AP3S2 AMT BABAM2 SMNDC1 TNK2 CRB1 AMZ2 GNAT1 ATXN10 PAX8 ZWINT C5 DMWD DSG2 CD40 IDE
ZXDC BFAR OPLAH ZWILCH ERLIN1 NAXD PLEKHH3 TMEM258 H2AC11 PSMF1 CDHR1 USP14 USP22 RNF34 ZNF287 DDX19A CMKLR1 ACAA1 MBNL2 ERBB3 EPOR C11ORF48 ASRGL1 TSPAN3 H2BC8
DENR CD300A PTK2B CAT BIRC2 INVS NOTCH1 FAM234B CCR3 CCR9 ARFRP1 C6orf62 ERG28

Down-regulated or lower (41):
- CCNC (cyclin C)
- AIMP1 (aminoacyl tRNA synthetase complex interacting multifunctional protein 1)
- ETS1 (ETS proto-oncogene 1, transcription factor)
- MPZL1 (myelin protein zero like 1)
- KCNMA1 (potassium calcium-activated channel subfamily M alpha 1)
- PHKA1 (phosphorylase kinase regulatory subunit alpha 1)
- CASP1 (caspase 1)
- DKK3 (dickkopf Wnt signaling pathway inhibitor 3)
- GGCX (gamma-glutamyl carboxylase)
- NPY4R (neuropeptide Y receptor Y4)
- LHX1 (LIM homeobox 1)
- CLSPN (claspin)
- ZNF83 (zinc finger protein 83)
- TBC1D1 (TBC1 domain family member 1)
- CNOT7 (CCR4-NOT transcription complex subunit 7)
- BEX4 (brain expressed X-linked 4)
- GEMIN2 (gem nuclear organelle associated protein 2)
- HUNK (hormonally up-regulated Neu-associated kinase)
- CHML (CHM like Rab escort protein)
- FBXO21 (F-box protein 21)
- ALDOA (aldolase, fructose-bisphosphate A)
- INPP5B (inositol polyphosphate-5-phosphatase B)
- HMOX1 (heme oxygenase 1)
- CD164 (CD164 molecule)
- HBB (hemoglobin subunit beta)
- HUS1 (HUS1 checkpoint clamp component)
- BRD3OS (BRD3 opposite strand)
- ATP1B1 (ATPase Na+/K+ transporting subunit beta 1)
- CACNA1I (calcium voltage-gated channel subunit alpha1 I)
- VAMP3 (vesicle associated membrane protein 3)
- YME1L1 (YME1 like 1 ATPase)
- CAMSAP1 (calmodulin regulated spectrin associated protein 1)
- C2 (complement C2)
- ZNF862 (zinc finger protein 862)
- FAM120A (family with sequence similarity 120 member A)
- MTCL1 (microtubule crosslinking factor 1)
- GOLGA1 (golgin A1)
- IGFBP1 (insulin like growth factor binding protein 1)
- ZNF821 (zinc finger protein 821)
- KARS1 (lysyl-tRNA synthetase 1)
- WASHC3 (WASH complex subunit 3)
